Organism: Homo sapiens
Source: Harmonizome dataset Tahoe Therapeutics Tahoe 100M Perturbation Atlas
Set type: drug perturbation
Association: gene-drug perturbation associations by differential expression of gene following drug perturbation
Measurement: gene expression by RNA-seq

Increased expression (100):
SCD HSP90AB1 VIM HNRNPA1 HSP90AA1 HMGA2 ZSWIM6 NEBL YAP1 DST TPI1 EIF4G1 INTS6 PTGES3 ERO1A SEMA3C HERC4 ANXA1 PPP1R15A SPTAN1 FLNA CMIP ERC1 SLC7A11 CTNNA1
CRIM1 CALR HSPA8 PCBP2 TPM3 PABPC1 CANX DENND5A PDE4D PHACTR4 AGAP1 APLP2 JMJD1C HIVEP2 MYH9 RNF213 ERBIN EZR ANKRD17 IGF2BP3 PITPNC1 ROBO2 AKAP12 BRD2 STAT3
SPTBN1 XPOT DSPP EPHA6 GSE1 ADIPOR2 P4HB AARS1 GOLGB1 TNRC18 EIF4G3 WWOX CEP250 RHOA TAOK1 TAF15 PRKCE HSPD1 MSH6 MACF1 HSPA9 NFE2L1 LRRC23 SRRM2 EIF4B
CUX1 ANKS1B EEF2 CEP112 FADS2 ARID1B HDGF TBL1XR1 ETV6 DYNC1H1 JUN GFPT1 DDX3X COL5A2 CDC42BPA KDM2A EGLN3 SAMD4A BMPR2 CLIP1 PTMS SYNE2 AHRR RBMS3 HUWE1

Decreased expression (100):
- TMSB10 (thymosin beta 10)
- GAPDH (glyceraldehyde-3-phosphate dehydrogenase)
- FTL (ferritin light chain)
- DCBLD2 (discoidin, CUB and LCCL domain containing 2)
- BIRC3 (baculoviral IAP repeat containing 3)
- AREG (amphiregulin)
- ITGB1 (integrin subunit beta 1)
- CNRIP1 (cannabinoid receptor interacting protein 1)
- RPL35A (ribosomal protein L35a)
- ACTG1 (actin gamma 1)
- LMO7 (LIM domain 7)
- ATP5F1B (ATP synthase F1 subunit beta)
- TOP2A (DNA topoisomerase II alpha)
- ECT2 (epithelial cell transforming 2)
- RPS8 (ribosomal protein S8)
- ANKRD12 (ankyrin repeat domain 12)
- SMC4 (structural maintenance of chromosomes 4)
- RPLP2 (ribosomal protein lateral stalk subunit P2)
- RPL37A (ribosomal protein L37a)
- RPS19 (ribosomal protein S19)
- NLGN1 (neuroligin 1)
- SERPINB2 (serpin family B member 2)
- RPS24 (ribosomal protein S24)
- ARL6IP1 (ARL6 interacting reticulophagy regulator 1)
- TMEM123 (transmembrane protein 123)
- EGR1 (early growth response 1)
- ADGRG6 (adhesion G protein-coupled receptor G6)
- ZNF804A (zinc finger protein 804A)
- TPT1 (tumor protein, translationally-controlled 1)
- CENPF (centromere protein F)
- RPS21 (ribosomal protein S21)
- RPS12 (ribosomal protein S12)
- RPL26 (ribosomal protein L26)
- RPLP1 (ribosomal protein lateral stalk subunit P1)
- RPL34 (ribosomal protein L34)
- RPS3 (ribosomal protein S3)
- SQSTM1 (sequestosome 1)
- PUM2 (pumilio RNA binding family member 2)
- SLC38A2 (solute carrier family 38 member 2)
- RPL31 (ribosomal protein L31)
- CELF2 (CUGBP Elav-like family member 2)
- STARD4 (StAR related lipid transfer domain containing 4)
- MARCHF6 (membrane associated ring-CH-type finger 6)
- CDK17 (cyclin dependent kinase 17)
- CUBN (cubilin)
- VDAC1 (voltage dependent anion channel 1)
- RPS29 (ribosomal protein S29)
- RPS16 (ribosomal protein S16)
- RPLP0 (ribosomal protein lateral stalk subunit P0)
- TMEM41B (transmembrane protein 41B)
- CENPE (centromere protein E)
- CALM2 (calmodulin 2)
- RPL36 (ribosomal protein L36)
- TMEM131 (transmembrane protein 131)
- ZNF217 (zinc finger protein 217)
- RPL12 (ribosomal protein L12)
- POLR2A (RNA polymerase II subunit A)
- YBX1 (Y-box binding protein 1)
- RPL38 (ribosomal protein L38)
- RACK1 (receptor for activated C kinase 1)
- RPL37 (ribosomal protein L37)
- HSP90B1 (heat shock protein 90 beta family member 1)
- ANKRD28 (ankyrin repeat domain 28)
- RPL5 (ribosomal protein L5)
- RPL32 (ribosomal protein L32)
- WDR43 (WD repeat domain 43)
- MIS18BP1 (MIS18 binding protein 1)
- HMGA1 (high mobility group AT-hook 1)
- RPL11 (ribosomal protein L11)
- NEK7 (NIMA related kinase 7)
- RPL19 (ribosomal protein L19)
- ASPM (assembly factor for spindle microtubules)
- TXNRD1 (thioredoxin reductase 1)
- CXADR (CXADR cell adhesion molecule)
- UBA52 (ubiquitin A-52 residue ribosomal protein fusion product 1)
- RPS27A (ribosomal protein S27a)
- PPP2CA (protein phosphatase 2 catalytic subunit alpha)
- RPS6 (ribosomal protein S6)
- CLTC (clathrin heavy chain)
- CMSS1 (cms1 ribosomal small subunit homolog)
- THOC2 (THO complex subunit 2)
- GNB4 (G protein subunit beta 4)
- FUS (FUS DNA/RNA binding protein)
- NHSL1 (NHS like 1)
- RPS14 (ribosomal protein S14)
- ZNF292 (zinc finger protein 292)
- RPL13A (ribosomal protein L13a)
- BCHE (butyrylcholinesterase)
- TNPO1 (transportin 1)
- ZFAND6 (zinc finger AN1-type containing 6)
- ITGBL1 (integrin subunit beta like 1)
- ZFR (zinc finger RNA binding protein)
- RPS5 (ribosomal protein S5)
- PFN1 (profilin 1)
- RPL9 (ribosomal protein L9)
- TIGAR (TP53 induced glycolysis regulatory phosphatase)
- TFPI (tissue factor pathway inhibitor)
- CNOT2 (CCR4-NOT transcription complex subunit 2)
- PPP2R2A (protein phosphatase 2 regulatory subunit Balpha)
- AP3B1 (adaptor related protein complex 3 subunit beta 1)

Set: Elimusertib hydrochloride_A-427
Elimusertib hydrochloride perturbation in A-427 cell line (Tahoe Therapeutics)
